# GSE146962 0 V 1 GLUCOSAMINE MOUSE

Organism: Mus musculus
Source: Enrichr library RummaGEO DrugPerturbations 2025
Set type: genes differentially expressed after treatment with a drug or compound
Resource: https://rummageo.com/

Up-regulated or higher (1342):
Smg5, Aida, Rsph1, Per3, Tmem43, Usp39, Itga11, Il23a, Tmem229b, Rps6kb1, Prrg4, Ntf5, Jph4, Amigo1, Nhlrc1, Morn5, Atg16l1, Nkiras1, Amotl2, Pigf, Erlin1, Lrrc28, Gfpt1, Trmu, Pmm2,
Kcnip2, Slc36a4, Serpini1, Dhx33, Ak7, Trim11, Trim37, Rasef, Togaram2, Fam89a, Fam168b, Hbs1l, Ints15, Tmem143, Dync1li1, Slc5a1, Zfp598, Cbs, Ipo4, Qsox1, Trim71, Samd8, Brsk2, Cdk7, Stk39,
Nfe2l3, Acan, Dlgap1, Slc13a5, Fgf7, Klhdc8b, Haspin, Prkg1, Irf2bpl, Psmb7, Wdr12, Arhgap44, Ripor2, Mkx, Usp47, Snx18, Capn3, Zar1, Nkapl, Ciao2b, ZNF483, Dcaf8, Ctsa, Trpm7, Ehbp1,
Rph3al, Noc3l, Phf12, Scn11a, Arg2, Sema3b, Ddr1, Nppb, Tdrd1, Ptcd1, Mylpf, Igf2bp1, Arhgef3, Lonp2, Mospd3, Lonp1, Banp, Hkdc1, Fam174b, Rbms2, Vps33b, Wdr1, Tmtc3, Tmem63b, Jdp2,
Tm7sf2, Kbtbd4, Nptx2, Angptl7, Tdrd5, Kcnab2, Epn3, Mars2, Ddx56, Adam9, Pfdn2, Sbk1, Lif, Mycbpap, Zmpste24, Adprhl1, Hmox1, Nuak1, Ppp1r3d, Tfap2a, Fstl4, Pgs1, Prkd3, Bmp6, Ddn,
Ppp1r37, Steap1, Rab30, Lyar, Castor2, Tmed4, Atxn10, Pgap1, Casq2, Sgpl1, Samd12, Pou3f3, Clptm1, Gpatch3, Jade2, Smarcd3, Celsr2, Smim14, Fam98a, Gnal, Adgrg2, Arih2, Adam17, Kcnip3, Slitrk4,
Zfp346, Ppp4r4, Naaladl2, Il1rl2, Phb2, Slc46a1, Retreg1, Pphln1, Oaf, Ugt8a, Pou3f2, Bysl, Ypel2, Nags, Phyhip, Pde12, Mtmr10, Cfap52, Gpsm1, Net1, Tinagl1, Ccdc92, Dkk3, Nsl1, Epb41l4b,
Gtf2h1, Ogfod2, Cfap68, Tmem248, Ier3, Pxk, Wdr5, St3gal6, St14, Eaf1, Nr1d1, Alpl, Strap, Peds1, Ube2v1, Adgrb2, Syt7, Fxr2, Gfod1, Timm29, Wscd2, Rimkla, Cdc34, Gsn, Mrgbp,
Igf2bp2, Flvcr2, Rexo2, Smim5, Fads3, Tmem266, Icmt, Tmem37, Rmnd1, Cep76, Katnip, Heatr3, Polr3d, Sdad1, Ltb4r2, Optc, Dlat, Palm3, Mrpl22, Npffr1, Fbxo40, Tmcc3, Ormdl3, Fhl3, Crabp2,
Grin2c, Rbm19, Pdzrn3, Myh7b, Sertm2, Dnaaf6, Slc35f2, Tmem176a, Syngr1, Nme3, Abat, Map3k21, Synj2, Suox, Rpp25, Lims2, Cln8, Lyrm1, Map4k1, Aven, Plekho1, Casq1, Cdkl3, Pmel, B4gat1,
Thoc3, Mri1, Spata33, Mmp15, Nkain1, P2ry14, Cdh20, Brsk1, Stk32a, ZNF566, Chek2, Gpt2, Corin, Polg, Trim54, Aldh1l1, Pak1ip1, Myo3b, Cplane2, Celf3, Cct6b, Ldhd, Syt11, Klf15, Snapc4,
Dixdc1, Trmt10a, Uts2b, Necap2, Slc39a14, Nek4, Hlcs, Ube2q1, Gins3, Ppp1r9b, Fbxo28, Sec22c, Trappc3, Dedd2, P2rx3, Sars1, Ssc5d, Gdf15, Ppp1r12c, Mak16, Morc3, Ajuba, C2cd4c, Stx11, Rsad1,
Sprtn, Mboat7, Padi4, Rrs1, Tbc1d24, Nadk, Ctcfl, Gramd1a, Cdk1, Rpp38, Crispld2, Coch, E2f6, Inpp5j, Rac3, Trpm1, Myh11, Bbs2, Ube2m, Nle1, Prex1, Nmb, Atp7b, Eif3g, Scfd2,
Spock3, Dzip1l, Lrrc27, Gxylt2, Ogfod1, Ankrd45, Entpd6, Batf3, Tmem63a, Uchl3, Tkt, Gls2, Smc1b, Apba1, Pdcd2l, Pdp2, Helq, Airim, Kbtbd13, Sec23ip, Npm3, Pacsin1, Mcc, Abcg2, Limk2,
Rapgef6, Ermp1, Zfp553, Ddx46, Ppp1r1b, Mtmr6, Slc52a2, Kcna7, Ptgds, Kcnn2, Eid2b, Chst15, Ccdc150, Stard6, Map3k12, Itga5, Eif3j1, Gjd3, P2rx5, Sbno2, Ccdc57, Ubac2, Slc7a6, Magel2, Ilf2,
Necap1, Lias, Hap1, Dnajc12, Celsr3, Myo5b, Hs6st2, Glud1, Ppan, Clrn1, Smpdl3b, Zbtb8b, Sytl5, Gen1, Ddx11, Lingo2, Anxa1, Pip4k2c, Pnma8b, Tlcd1, Dnm1, Map7d2, Fitm2, Rmp64, Dock3,
Lat2, Cebpz, Krt18, Wdr18, Slc7a4, Lyrm9, Lgals12, Tmem109, Tmem130, Dnaaf19, SERF1B, Nfkbib, Elavl4, Gpatch11, Amhr2, Sgsm3, Rad9b, Angptl4, Morn1, Slc35a2, Las1l, Prxl2a, Nup153, Mepce, Cish,
Tollip, Marchf9, ZNF248, Lmx1b, Erfe, Cadm3, Hbegf, Kcmf1, Crhr2, Snx30, Lhx1, Diaph1, Ube2j2, Ccnt1, Syne4, Rnf19b, Xylb, Lsm5, Amfr, Plcd3, Creb3, Dnajc11, Nr6a1, Tmem120b, Slc25a32,
Shtn1, Gmip, Dydc1, Wdr47, Acvr1c, Rab5if, Usp54, Glul, Misp3, Ncan, Socs2, Serpinh1, Mesp2, Lsg1, Tmem106a, Prpsap1, Rpusd3, Ptges, Ift54, Dll3, Slc35d1, Snap29, Pard6b, Krt8, Ube2f,
Ccdc116, Lpar3, Mtmr3, Ankrd40, Xpo1, Gtf2f2, Mcam, Tbc1d30, Topors, Ak5, Adam33, Lpcat4, Pxmp2, Xrra1, Trmt1, Perp, Me2, Prkcz, Ltap1, Rrp1b, Adamtsl2, Tmbim1, Rnf145, Sytl2, Lysmd1,
pc, Pde4a, Gipc2, Cops7b, Prmt9, Fam131c, Cdc42se1, Baz1a, Smyd3, Aifm1, Ccdc106, Zmat4, Fgf16, Rfx2, Lzts3, Fbxo17, Sema6b, Tnfrsf10b, Ribc1, Rcc1, Lyn, Pdcd5, Prr35, B4galt7, Myct1,
Phtf2, Mthfsd, Ina, Ift56, Pmaip1, Proz, Acsl6, Pus7, Alox5, Atg14, Areg, Prkrip1, Trub2, Dbf4, Cep290, Pip5k1a, Wdr37, Gtpbp4, Reep3, Riox1, Slc25a19, Sfmbt1, Spa17, Etf1, Mfsd8,
Wdr3, Cripto, Dock8, Ankrd44, Man1a2, Snx33, Slc35b2, Sgsm2, Dnajc15, B3galt6, Nob1, Fut4, Gna11, Smad4, Heatr1, Stk35, Rpf2, Map3k7, S1pr2, Eno4, Myc, Klhdc7a, Rabgef1, Usp32, Mapre3,
Frmd5, Cdk6, Dmrt1, Hells, Ikzf3, Rabep1, Slc48a1, Cfap61, Uvrag, Tead4, Ccdc40, Slc30a3, Pex14, Tdp2, Slc16a6, Ptpn3, Tor1aip1, Abhd5, Nefh, Cidea, Txndc15, Dpy30, Asrgl1, Mgat4b, Them6,
Zcwpw1, Alg10, Ralgps2, Eomes, Prph, Cdh16, Atp2a1, Dyrk2, Foxn2, Pus1, Hpse, Slc35e3, Afg2b, Fbxw8, Tigar, Slc24a2, Ttll12, Ugdh, Srxn1, Per2, Manba, Cryab, Arf3, Clip4, Lpin1,
Nup155, Nat8l, Dcun1d3, Cep104, Pawr, Vars2, Clec1b, Ism2, Nptxr, Tomm22, Fdxr, Oas3, Ercc8, Cystm1, Cdc42ep1, Dpm1, Prps1l1, B4galnt3, Cimap3, Vnn1, Lratd2, Dtnbp1, Calcr, Nceh1, Sycp2,
Sc5d, Pigm, Mr1, Bbs9, Rabl6, Slc39a13, Ncbp3, Wdr46, Ppp1r36, Popdc2, Prkag3, Tnni2, Bcan, Adam11, Emg1, Enoph1, Fam13b, Slc35e1, Bop1, Mthfd1, Wdr48, Tafa4, Tmed8, Foxh1, KIAA0040,
Eif2b1, Dok5, Grk5, Nckap1l, Syngap1, Sfxn1, Bms1, Grb7, Hlx, Esrp2, Llgl2, Tro, Arhgap24, Fads2, Abhd6, Fam161b, Fam187b, Dnajb6, Abcg1, Pcyox1, Antxr2, F11r, Foxj3, Clstn3, P3h2,
Ppp2r2c, Crb2, Mtmr2, Pfdn4, Krt19, Cilp2, Mapkapk2, Rbp4, Rnd1, Wwc1, Ppm1l, Atp2c1, Nop58, Tgfa, Mta2, Sugt1, Suds3, Ppp1r3b, Exoc8, Ubash3b, Art3, Tmem132c, Kctd13, Smg8, Ppa1,
Srpk1, Ddx27, Sltm, Gnb1l, Elavl2, Mafk, Eif4a3, Tnnt1, Dnajc9, Vcam1, Ccdc62, Atf6, Kcne1, Mrps7, Hspbap1, Rgs17, Arhgap39, Foxq1, Ctsd, Ddx18, Angptl6, Ddx20, Pdxdc1, Gnl3, BOLA2B,
Crtc1, Vps50, Wt1, Zpr1, Tprn, Macroh2a1, 2510039O18Rik, Zc2hc1c, Ankrd13a, Emc7, Aass, Tmem255a, Nutf2, Kcnn1, Camk2a, Kcnj4, Wtip, Pkd2l2, Tmem106c, Tnpo2, Troap, Stk4, Kif5a, Kdm1b, Cyb5d2,
Cdh3, Akap1, Folr1, Isl2, Fbxw7, Ankle1, Cnksr3, Rrp15, Vps18, Zzz3, Tnnt3, Ocln, Daglb, Snrpn, Gpr63, Ppil4, Cip2a, Dna2, Pik3r5, Caskin1, Col8a2, Cops8, Tube1, Srp68, Itm2c,
Ablim3, Lrriq3, Dync1li2, Cdk14, Mvd, Ranbp2, Man1a, Mertk, Cyb561d2, Tex2, Cog8, Rlim, Swt1, Lhx5, Ptpn21, Slc35d3, Ahcyl2, Zbed4, Mlana, Itih5, Ube2a, Plch1, Bap1, Ttll7, Pbx4,
Rnf32, Bpnt1, Sh3gl1, Vat1l, Umps, Thsd4, Csrnp2, Prpf19, Ccdc87, Csnk2a2, Entpd5, Evc2, Spata18, Ddah1, Tmf1, Armcx5, Fgd3, Snrnp25, Eno2, Egflam, Ankrd1, Dgki, Strip1, Tmem132a, METTL2A,
Dnajc6, Stx8, Sypl2, Emsy, Scn4b, Acot13, Pabpc4, Cpa4, Emid1, Tssk6, Tmprss2, Pdcd7, Drg2, Sec14l1, Plppr5, Plekhb2, Lamc2, Colq, Nploc4, Fam110a, Tlcd4, Zbtb16, Utp4, B3gnt5, Papola,
S100a9, Pgrmc2, Lrpprc, Myot, Lamp1, Ptpn1, Wscd1, Ido2, Lrrc75a, Colec12, Nagpa, Lgmn, Runx3, Aagab, Limk1, Gss, Lime1, Sphk1, Dnaaf1, Nudt15, Osbpl7, Myl6b, Dmrta1, Socs3, Lurap1,
Vav3, Sdcbp2, Fmnl1, Fbxo36, Exog, Klhdc4, Ipmk, Lama3, Cdnf, Tmbim4, Plet1, Rilpl1, Irf5, Cd320, Stard10, Abcc8, Capn2, Uxs1, Tubb4b, Slc46a3, Kpna1, Ropn1l, Sfswap, Sh3bp5, Cfap263,
Dnttip2, Lrrc56, Ddx31, Wdr77, Rnasek, Htra2, Pkdcc, Irag1, Tent5b, Wdr86, Tmem127, Pdgfa, Txnl4a, Enpp4, Gad2, Mfhas1, Gabra1, Cipc, Lin54, Slx9, Fsip1, Nup54, Fancm, Btaf1, Thap4,
Nudt19, Npnt, Ptpn11, Efhd2, Hapln4, Usp16, Septin8, Trim63, Camkv, Gmcl1, Pgap3, Prdm6, Eme2, Sh2d5, Emc8, Matn3, Axl, Catsperz, Hus1, P3h4, Brap, Ubfd1, Aldh4a1, Cfap69, Tmem71,
Sh3kbp1, Utp15, Timm9, Hdgfl3, Foxa2, Ccdc93, Ano3, Gramd4, Tbc1d12, Trpc5, Trit1, Ciao1, Zfyve16, Pacrg, Clock, Sgtb, Daw1, Scn10a, Klhl13, Lrtm3, Cdhr1, Dus3l, Clec16a, Ykt6, Slc5a3,
Oma1, Cd300lb, Mamdc2, Prr5l, Taf13, Zc3h8, Edrf1, Dennd1b, Cdc23, Atg7, Max, Nol8, Zc3h11a, Lrp11, Mnat1, Vash1, Tmem116, Elapor1, Lbr, Clgn, Arfgef1, Asb6, Smndc1, Amn, Polh,
Agap2, Faah, Acad11, Prkab1, Ccdc120, Tex30, Sass6, Klhl22, Dhrs13, Dcph1, Mpzl3, Xpo4, Nt5e, Polr2i, Nsun5, Gns, Rab20, Fzd9, Tnk2, Zdhhc23, Ube3d, Lgi2, Lrrc47, Mtmr14, Angel2,
Map3k15, Dlk2, Ehd3, Lrrc41, Liph, Slc35g1, Sdf4, Cep152, Asb18, Septin3, Naf1, Pced1a, Ska3, Dynll2, Snai3, Ppm1g, Kiss1r, Rgs9bp, Pias2, Lyplal1, Arpc1b, Zfp382, Prr5, P4ha1, Nxnl1,
Ghrl, Fuca2, Adamts14, Alkbh1, Enpp2, Spry1, Taf4b, Lmna, Mrpl20, Nol9, Asl, Tppp3, Tmem171, Rab11fip1, Tsr1, Trmt2a, Polr1e, Liat1, Gfra3, Skic3, Sumf1, Pcolce, Pwp2, N4bp3, Lnp1,
Pld3, Piga, Clba1, Rpgrip1l, Apmap, Stx3, Preb, Gask1b, Parm1, Ak3, Mb, Wdpcp, Nckipsd, Dusp18, Prmt2, Ttc7, Pgap6, Mrps23, Mrps18c, Sntb1, Sdc4, Tab2, P2ry2, Cntnap2, Rgs19,
Snta1, Tmem88, Clic6, Klrg2, Brms1, Phlda1, Ppat, Pde8a, Hexim2, Lsm3, Gtf2f1, Pik3r2, Frrs1l, Ckm, Mink1, Pygb, Lepr, Ppid, Dnaja4, Igsf9b, Kmt5a, Nup62cl, Lacc1, Tef, Gars1,
Sec22b, Hacd2, Mok, Lrrc46, Lpar2, Nacc2, Bicc1, Grhl3, Saxo6, Chpf2, Daam2, Polr3g, Anapc2, Phldb1, Dbh, Ncam1, Aif1l, Chic1, Kpna6, Cds1, Tnpo3, Kash5, Golga7b, Tamm41, Mybphl,
Knl1, Rbpms, Ankrd33b, Spata2, Dffb, Fgl2, Casp7, Star, B3galnt2, Myoz2, Kctd10, Mypop, Dph5, Jam3, Tex15, Arhgef16, Slc26a11, Rnf166, Samhd1, Cacnb1, Pcsk1n, Ppt1, Slc45a3, Efcab5, Edn1,
Alg13, Vps13a, Aggf1, Wsb2, Cfap144, Vps33a, Ankrd34a, H6pd, Pigl, Sppl2a, Polk, Strip2, Mrps6, Ski, Mpc1, Hspa4, Mapk6, Vapb, Tsc22d4, Mvp, Extl1, Mamld1, Kcnh3, Qrsl1, Gar1,
Polb, Aatf, Dao, Polr3e, Slc9d1, Ascl5, Adamtsl4, Plod1, Ndrg3, Maml3, Tex9, Exd1, Uchl5, Fmn1, Ppp2r2d, Camkmt, Ilrun, Nkd2, Kcnk5, Adgrv1, Fgf12, Pacsin3, Gna13, Med9, Pcid2,
Haus7, App, Onecut1, Trank1, Ccdc86, Atp6v1d, Ndufb4, Arhgap23, Rfc4, Satb2, Slc35f6, Bdkrb2, Dnajc7, Nop2, Dlgap3, Tjp3, Mrpl38, Ttbk2, Rcc2, Pfkfb4, Ppargc1b, Agtrap, Tnfrsf12a, Rxrg, Rbmxl2,
Kazn, Susd6, Ftsj3, Cimip5, Rab3ip, Hapln3, Wdhd1, Ide, Mrs2, Haus6, Lrrc2, Sh3gl2, Rapgef1, Ltk, Prrx2, Zw10, Pcdhga12, Adrb3, Lrrc1, Grwd1, Ccdc194, Rhpn1, Jmjd4, Rprd1b, Ccdc137,
Ttll10, Rbl2, Bex2, Gli1, Stim2, Mt3, Nr3c2, Phf7, Mrpl53, Map3k2, Cdv3, Hdgf, Tirap, Dnajc25, Wdr43, Arl3, Padi2, Pelo, Paqr9, Sco1, Sox30, Opa1, Osbpl5, Gpr19, Afap1l1,
Kif3a, Fgf9, Slc5a11, Kdsr, Stk40, Trim47, Plcg2, Slc22a7, Eno3, Chek1, Hoxc6, Rem2, Habp4, Plekha8, Gfod2, Ctu2, Eif3l

Down-regulated or lower (1442):
6430548M08Rik Abcb8 Abcc4 Abcd1 Acad8 Acads Acap1 Acat1 Accs Acer3 Ackr5 Aco1 Acot9 Acox1 Acp6 Acsf3 Acsl1 Acsl3 Acss2 Acta2 Actr5 Acy1 Acy3 Adam22 Adamdec1
Adamts6 Adat1 Adck1 Adnp2 Afg3l2 Aga Agfg2 Agk Agpat5 Agps Ahcyl1 Akap10 Akr1e1 Alcam Aldh1b1 Aldh5a1 Aldh6a1 Aldh7a1 Aldoc Alg12 Alg6 Alkbh3 Alpk1 Ammecr1l Amn1
Ampd3 Amt Amz2 Anapc5 Angel1 Angpt1 Ankmy2 Ankrd23 Ankrd39 Ankrd63 Anks3 Ankzf1 Ano10 Anxa11 Anxa7 Ap3m1 Ap3s2 Ap5s1 Apbb1 Apbb3 Apeh Aph1b Appl1 Araf Arhgap19
Arhgap33 Arhgef6 Arl2 Arl2bp Armc10 Armcx1 Armcx2 Armcx3 Armcx6 Armh4 Arrdc1 Arrdc4 Arsa Arvcf Asb10 Asb13 Asb14 Ascc1 Asf1b Aspscr1 Aste1 Atat1 Atcay Atf7ip Atg4c
Atg9a Atosb Atp1a3 Atp4a Atp5f1b Atp5f1e Atp6ap1 Atp6ap2 Atp9a Atp9b Atpsckmt Atxn7l3 Atxn7l3b Aurkaip1 AW554918 Azin1 B4galt5 Baat Bace2 Baiap2 Baiap2l1 Bbs10 Bche Bckdha Bckdhb
Bckdk Bcl10 Bcl2l12 Bdh2 Bet1 Bicd1 Bicdl1 Bivm Blvra Bmpr1b Bnip3 Borcs7 Brd9 Brinp2 Brox Bsn Btbd2 C1qtnf6 Ca11 Ca8 Cacna1a Cacna2d1 Cadps Calcoco1 Calu
Camk1g Canx Capn6 Carhsp1 Casp3 Casp9 Cavin4 Cbr4 Cbx4 Cbx5 Ccar1 Ccdc112 Ccdc12 Ccdc138 Ccdc14 Ccdc146 Ccdc163 Ccdc22 Ccdc32 Ccdc63 Ccdc77 Ccdc8 Ccdc90b Ccl27a Ccm2l
Ccn4 Ccnb3 Ccne1 Ccni Ccnj Ccnq Ccnyl1 Ccs Cd46 Cd99l2 Cdc14b Cdc42bpg Cdc42ep2 Cdc42se2 Cdc5l Cdin1 Cdip1 Cdk16 Cdk5 Cdk5rap3 Cdkl2 Cdkl5 Cdkn1c Cdkn3 Cenpc1
Cenpk Cenpm Cenpn Cenpt Cep20 Cep44 Cep68 Cep72 Cep97 Cercam Cetn2 Cfap161 Cfap36 Cfap96 Cflar Cfp Chaf1b Chml Chmp4c Chst2 Ciart Cited1 Ckap5 Ckb Clcc1
Clcn4 Cldn12 Clic4 Clk2 Cln3 Clpb Clstn1 Clxn Clybl Cmya5 Cndp2 Cnn1 Cnnm2 Coa3 Coa7 Coasy Cobl Cog2 Cog5 Cog7 Col13a1 Col23a1 Colgalt1 Cope Copg2
Copz1 Coq7 Coro1b Coro6 Cotl1 Cox15 Cox7c Cpe Cped1 Cpne3 Cpped1 Cpsf3 Cpt2 Cr1l Creld1 Crot Crppa Crtap Cry1 Cryl1 Cryz Cryzl1 Cs Cstf2t Cstf3
Ctbs Ctdsp2 Ctnnal1 Ctns Ctso Ctsz Cuedc2 Cul4a Cwc22 Cxxc4 Cyb5r3 Cyld Cyp17a1 Cyp20a1 Cyp46a1 Cyria Czib D5Ertd579e Dapk3 Dars1 Dars2 Dazap1 Dazap2 Dbp Dcaf17
Dcaf6 Dck Dcp2 Dctd Dctn2 Dctn4 Ddo Ddx19b Ddx50 Decr1 Decr2 Dele1 Dennd11 Dgcr2 Dhdh Dhrs1 Dhx32 Dio2 Dipk1b Dis3 Dis3l2 Dll1 Dmac2 Dmac2l Dmd
Dnaaf10 Dnajb5 Dnajc18 Dnajc22 Dnajc27 Dnajc28 Dnajc4 Dnd1 Dnm1l Dnmt3l Dph6 Dpm3 Dpp3 Dpp8 Drc8 Dsel Dstn Dtna Dtx3l Dus2 Dusp10 Dusp19 Dusp22 Dusp23 Dusp3
Dync2li1 Dynlt3 Ebag9 Ebpl Echdc3 Echs1 Eci2 Eda Edc3 Ednra Eef2 Efcab12 Efcab14 Efnb3 Efr3a Egfl7 Egr1 Ehhadh Lbp Eif2ak4 Eif3d Eif4e3 Eif5a2 Elavl3 Elf2 Elmo3
Elmod2 Elp2 Elp4 Emc2 Eml2 Endov Engase Enkd1 Enox2 Entrep2 Eogt Epha4 Ephb4 Ephx2 Epm2a Epn2 Eral1 Ergic3 Erlin2 Esam Esrra Etfb Etfdh Etfrf1 Etv1
Etv4 Eva1c Evl Exoc1 Exoc3l Exoc4 Exoc6 Ext1 Ezh2 Fahd1 Fam107b Fam111a Fam114a1 Fam114a2 Fam135a Fam13a Fam163b Fam185a Fam20b Fam234a Fam3a Fam53a Fam53c Fam98c Fancc
Fance Far1 Fastk Faxc Fbh1 Fblim1 Fbxl22 Fbxl4 Fbxo16 Fbxo21 Fbxo44 Fdps Fer Fer1l5 Fes Fev Fez2 Fgd4 Fgf1 Fgf10 Fgf14 Fggy Fgl1 fh Fhip1b
Fhl1 Fignl2 Fis1 Fkbp7 Fkbp8 Fkbp9 Flad1 Flywch1 Fntb Foxp1 Foxred1 Foxred2 Fto Ftsj1 Fuz Fyco1 Fzr1 Gadl1 Galm Galnt11 Galnt2 Gamt Garem1 Gas6 Gbe1
Gcat Gcc1 Gch1 Gcsh Gdpd2 Gga1 Ggh Ggt5 Ggta1 Galt Ghdc Gid4 Gimap1 Gja1 Gja4 Gja5 Glb1 Glrx Glt8d1 Gmppa Gna12 Gnai1 Gnai2 Gnas Gnb4 Gng2
Gnl3l Golga2 Golt1b Gorasp1 Got1 Gpalpp1 Gpc2 Gphr Gpr108 Gpr155 Gpr157 Gpr173 Gpr27 Gprin3 Gps2 Gramd2b Grb10 Grb14 Grid2 Grk6 Grsf1 Gstz1 Gtf2h4 Gtf2ird2 Gtpbp1
Gtpbp8 Gtsf1 Guf1 Gys1 Hacd4 Hacl2 Hadha Hars2 Haus1 Hcfc1r1 Hcn4 Hdac1 Hdac11 Hdac3 Hdac6 Hddc2 Hdhd2 Hebp2 Hemk1 Heph Herc3 Hexb Hexd Hey2 Hhat
Higd1a Hint2 Hip1r Hmces Hmg20a Hmgb3 Hmgcll1 Hmgcs1 Hmgn3 Hmmr Hnmt Hook1 Hpf1 Hps4 Hrc Hs1bp3 Hsd17b4 Hsd17b7 Hsd17b8 Hspa9 Htatsf1 Htr1b Hykk Ibtk Ice2
Idh1 Ifngr1 Ift25 Ift52 Ift70b Iftap Igbp1 Igf2 Igfbp2 Igfbp4 Igfbp5 Igfbpl1 Il15 Il15ra Il1rap Ilk Impa2 Impdh1 Inafm1 Inafm2 Inpp1 Ints10 Ints4 Ip6k2 Ipo5
Iqcb1 Iqgap2 Irak1 Irf1 Irx1 Irx2 Irx6 Isca2 Ist1 Itfg2 Itgb1bp2 Itpk1 Ivd Iws1 Jag2 Jak1 Josd1 Jph1 Jrkl Kat6b Katnal1 Kbtbd8 Kcnb2 Kcnd2 Kcnd3
Kcng1 Elk1 Kcnk2 Kcnk3 Kcnv2 Kctd18 Kctd21 Kctd6 Kctd7 Kdm4b KIAA0930 KIAA1143 KIAA1614 Kif1c Mpp1 Kifc2 Klc1 Klf10 Klf11 Klf13 Klf8 Klf9 Klhdc1 Klhl23 Klhl24
Klhl3 Klhl36 Klhl5 Klhl8 Kmt5c Kpnb1 Kptn Kremen1 Ky Kyat3 L2hgdh L3mbtl2 Lama2 Lancl2 Larp1b Lca5 Lclat1 Ldaf1 Ldb3 Leng1 Leprot Letm1 Lgalsl Lhpp Limd1
Litaf Lix1l Lman1 Lman2l Lmcd1 Lmf1 Lmntd1 Lonrf1 Lonrf2 Lrch4 Lrfn4 Lrif1 Lrig1 Lrp2bp Lrpap1 Lrrc10 Lrrc20 Lrrc3 Lrrc45 Lrrc51 Lrrc61 Lrrc9 Lrrk2 Lrtm1 Lsm14b
Lta4h Ly6g5b Ly75 Lynx1 Lypd6 Lypd6b Lysmd4 Lztfl1 Lztr1 Mab21l2 Macrod1 Mad2l2 Mafb Magt1 Mamdc4 Man2c1 Manea Mansc1 Maoa Maob Map2k1 Map2k5 Map3k8 Mapk1 Mapk3
Marveld1 Matcap1 Mavs Mccc2 Mcee Mcm4 Mcm6 Mcur1 Mdh1 Meak7 Med16 Mef2c Meis1 Mest Metap1d Mettl1 Mettl14 Mettl27 Mettl4 Mff Mfn1 Mgat4a Mgmt Midn Mief2
Miga1 Miga2 Mims1 Mios Mlec Mmab Mmachc Mmrn2 Mmut Mob3a Mocs1 Mogat2 Mon1b Morn4 Mospd2 Mpdu1 Mpp7 Mpv17l2 Mpzl1 Mroh7 Mrpl24 Mrpl27 Mrpl33 Mrpl37 Mrpl4
Mrpl54 Mrps5 Mms19 Msantd4 Msh3 Msl3 Mta3 Mterf3 Mtg2 Mtmr1 Mtrf1 Mtrf1l Mtss2 Mtus1 Mvb12b Mxd4 Myadm Mycbp2 Myg1 Myl9 Myo1e Myocd Naa40 Naga Nap1l3
Napa Naxd Nbr1 Ncdn Nck2 Ncln Ndnf Ndrg4 Ndst4 Ndufb3 Ndufv1 Nedd4 Neil1 Nek1 Nek8 Nek9 Niban3 Nicn1 Nipsnap1 Nln Nlrp10 Nmnat3 Nmt1 Nnt Arc
Nop10 Nova1 Npas4 Npb Npepl1 Nphp1 Npr2 Nrbp1 Nrde2 Nsmce1 Nsmf Nsun4 Nt5dc1 Ntan1 Ntmt1 Nubp1 Nubpl Nucb1 Nucks1 Nudt12 Nudt13 Nudt14 Nudt2 Nudt7 Numbl
Nup42 Nup88 Nxt2 Oat Odf2 Odf2l Odr4 Oga Ogdhl Ogfod3 Ogfrl1 Ogt Ola1 Olfm1 Opa3 Ophn1 Opn3 Osbpl1a Osbpl9 Osgep Osgin2 Otud5 Oxsm Pabpc5 Pacs2
Pacsin2 Pafah2 Paip2b Palm Paox Parp11 Parp2 Pbx1 Pbxip1 Pcbd1 Pcbp3 Pcca Pccb Pcdh12 Pcif1 Pck2 Pclaf Pcsk6 Pctp Pcyox1l Pdcd4 Pdcl Pde1b Pde1c Pdha1
Pdk1 Pdk2 Pdk4 Pdlim5 Pdlim7 Pdss1 Pdxp Pecam1 Pecr Pepd Pex11a Pex7 Pfkl Pfkm Pfkp Pfn4 Pgd Pgk1 Pgm1 Pgpep1 Phb1 Phf14 Phf24 Phkg2 Phyh
Phyhd1 Pick1 Pigc Pigg Pigk Pigq Pik3r3 Pip4k2b Pip4p1 Pirt Pitrm1 Pitx2 Pja2 Pkm Pla2g4e Pla2g6 Plcb4 Plcxd2 Pld2 Plekhn1 Plin3 Plpp6 Plpp7 Plvap Plxdc2
Pm20d1 Pmfbp1 Pmm1 Pmvk Pnck Pnkd Pnpla2 Pnpla8 Podxl2 Pogk Poglut2 Poglut3 Pole4 Poll Polm Rpa2 Pomc Pomgnt2 Pomt2 Pon2 Porcn Pot1a Ppm1j Ppp1r26 Ppp2r1a
Ppp2r1b Ppp2r3a Ppp2r5d Ppp6r3 Pqbp1 Prcc Prdm4 Prdm5 Primpol Prkar1b Prkra Proca1 Prodh Prom1 Prpsap2 Prr15 Prss53 Prune2 Psat1 Pskh1 Psmd10 Psmd14 Tep1 Ptgr2 Ptgr3
Ptms Ptpdc1 Ptpra Ptpro Ptrhd1 Pts Pwwp3a Pxmp4 Pycr1 Pygl Pygm Qars1 Qdpr Qpctl Qprt Qsox2 Qtgal Rab11b Rab19 Rab28 Rab31 Rab3a Rab40b Rab5b Rabac1
Rabgap1 Rabggtb Racgap1 Rad18 Rad50 Radil Ralb Ranbp17 Rangrf Rap1gap Rasa2 Rasgef1b Rassf2 Rassf5 Rassf8 Raver1 Raver2 Rbbp9 Rbfox2 Rbm11 Rbm24 Rbm39 Rbm41 Rbm43 Rbm5
Rbsn Rcan1 Rcan2 Rdh13 Rec8 Recql Reep1 Renbp Rfng Rfx5 Rfx8 Rgs3 Rhbdd2 Rhbdl2 Rhoq Ric3 Rims3 Ripk2 Rmnd5a Rnasel Rnf14 Rnf26 Rnf34 Rnft1 Rnft2
Rngtt Rnpc3 Rnps1 Rps6ka3 Rps6ka5 Rps6kc1 Rragb Rras Rrm2b Rskr Rtel1 Rtl6 Rtn2 Rtn4 Rundc3b Rwdd2b Rxylt1 Saal1 Samd10 Samm50 Sanbr Sardh Sars2 Scamp2 Scamp5
Scarf1 Scly Scml2 Scyl1 Sdhc Sec11c Sec22a Sec61a2 Sel1l Sema3a Senp8 Septin10 SERHL2 Sertad1 Sertad3 Sesn3 Setd3 Setmar Sf3b2 Sgca Sgcb Sgcd Sgcg Sgsm1 Sh2b3
Sh3rf3 Shld1 Sil1 Sin3a Sirt3 Sirt4 Sirt5 Slc18b1 Slc19a1 Slc1a1 Slc22a5 Slc25a12 Slc25a15 Slc25a17 Slc25a28 Slc25a39 Slc25a42 Slc25a43 Slc25a47 Slc26a2 Slc29a1 Slc29a2 Slc35a4 Slc35b4 Slc37a3
Slc39a3 Slc40a1 Slc41a3 Slc4a7 Rft1 Slc67a2 Slc6a13 Slc7a5 Slc8a2 Slco5a1 Slf1 Slit2 Slitrk5 Slx4ip Smarcad1 Smarcal1 Smc1a Smim20 Smim33 Smim7 Smpd1 Smtn Smtnl2 Smug1 Smurf1
Smyd1 Smyd4 Snn Snrpa Snupn Snx2 Snx32 Snx4 Snx9 Sox3 Sp1 Spag7 Spata17 Spata24 Spata2l Spata7 Spg7 Spice1 Spidr Spock2 Spout1 Sptbn4 Srbd1 Srf Srpk2
Ssbp2 Sspn Ssr3 St6galnac3 St7 Stam2 Stambp Stard4 Stard7 Stau2 Stbd1 Stim1 Stimate Stk25 Stmn1 Stx17 Stx6 Stxbp2 Suclg2 Sulf2 Supt20 Supt7l Susd4 Svip Swap70
Synpo2 Tab1 Taf6l Taf8 Tafa3 Tango6 Tank Tapbpl Tars3 Tbc1d16 Tbc1d17 Tbc1d31 Tbc1d7 Tbck Tcaf1 Tcaf2 Tceanc2 Tdo2 Tdrkh Tead2 Tecr Tek Tert Tfcp2 Tfe3
Tfg Tfpi Tgfbr1 Th Thbs2 Thg1l Thnsl2 Thra Thsd7a Thtpa Thumpd3 Thyn1 Tie1 Timm13 Timp3 Tlcd3a Tlk1 Tlr2 Tlr3 Tm7sf3 Tm9sf1 Tmem126b Tmem164 Tmem19 Tmem191
Tmem209 Tmem218 Tmem220 Tmem230 Tmem240 Tmem25 Tmem256 Tmem268 Tmem276 Tmem50b Tmem53 Tmem87b Tmtc1 Tmub1 Tmx2 Tnfrsf1b Tnip2 Tom1l2 Tomm34 Tomm40 Top2b Tor2a Tpk1 Tpm2 Tpp1
Trafd1 Trappc11 Trib2 Trim21 Trim24 Trim25 Trim26 Trim44 Trim45 Trim68 Trip10 Trip6 Triqk Trmt10b Trp53i11 Trp53inp2 Trpc3 Trpm4 Trub1 Tspan14 Tspan17 Tspan2 Tspan31 Tspyl1 Tssc4
Ttc23 Ttc3 Ttc7b Ttyh3 Tubb2a Tubgcp5 Twf1 Txlnb Txndc9 Txnip Txnrd3 Uap1 Ube2d1 Ube2h Ubiad1 Ubr7 Ubxn8 Uckl1 Ufd1 Ufl1 Uhrf2 Unc13b Unc13c Unc45b Unk
Upf3b Uqcr10 Ush1c Ushbp1 Usp11 Usp20 Usp25 Ust Utp23 Vamp1 Vcf2 Vcp Vdac1 Vezt Vill Vipas39 Vma22 Vmac Vps28 Vps35l Vps39 Vps41 Blm Vrk2 Vrk3
Wdr24 Wdr25 Wdr59 Wdr72 Wdr83os Wdsub1 Wfs1 Wipi1 Xirp2 Xrcc3 Xrcc4 Xxylt1 Xylt2 Yif1a Yju2 Ypel1 Zbtb22 Zbtb3 Zc2hc1a Zcchc24 Zdhhc12 Zfand1 Zfand6 Zfp112 Zfp128
Zfp2 Zfp219 Zfp263 Zfp385b Zfp414 Zfp467 Zfp512 Zfp641 Zfp653 Zfp687 Zfp691 Zfp746 Zfp768 Zfp775 Zfp784 Zfp821 Zfp93 Zfr2 Zfyve21 Zhx1 Zkscan4 Zkscan6 Zmat1 Zmym6 ZNF3
ZNF317 ZNF358 ZNF438 ZNF558 ZNF582 ZNF605 ZNF688 Zranb3 Zscan2 Zscan22 Zswim4 Zswim5 Zswim9 Zwilch Zyg11b

Study: GSE146962
